Organism: Homo sapiens
Source: Enrichr library RNAseq Automatic GEO Signatures Human
Set type: genes differentially expressed between conditions of a GEO RNA-seq study

Up-regulated or higher (250):
ABCA1, ABCA12, ABCA4, ABCC11, ABCC5, ACER2, ACSS3, ADIRF, AGTR1, AHNAK, ANK3, AP000769.1, APEX2, AR, ARFGEF3, ARHGAP32, ARHGEF37, ARID5B, ATG2B, ATOSA, ATP7B, ATP8A1, ATP9A, ATXN1, ATXN3,
BCAS1, BLNK, BMP4, BRAF, BTBD7, BTBD9, C9orf152, CA5B, CACNA1D, CACNG8, CALCOCO1, CASP10, CCDC170, CCNG2, CD164, CD47, CD55, CDH1, CDKL5, CDYL2, CEACAM5, CEACAM6, CEP290, CFLAR, CHD3,
CHD6, CHST15, CLCA2, CLMN, CMYA5, COMMD9, CSTA, CTD-2311M21.2, CTNND1, CUL4B, CYFIP2, CYP1A1, CYP46A1, CYP4B1, CYSLTR1, DCAF4, DCP2, DDI2, DENND11, DIP2B, DNMBP, DYNC1H1, ELL2, ENTPD5, EPB41L5,
ERBB3, ERBB4, F7, FBXO32, FIRRM, FOXA1, FOXP1, FUT8, GAB1, GALNT6, GALT, GATA3, GPRC5A, GRM4, HAS3, HBP1, HERC1, HERPUD1, HGSNAT, HIVEP1, HUWE1, IL17RE, IQCN, IRF6, ITPR1,
ITPRIPL2, KCNMA1, KDM5A, KHNYN, KIAA0319L, KIAA1217, KITLG, KLHL24, KMT2A, KMT2C, KYNU, LIMA1, LIPH, LITAF, LNPEP, LPIN2, LRBA, LRRK1, LRRN1, LTA4H, MARF1, MB, MBOAT2, MGST3, MIPOL1,
MPDZ, MRNIP, MT-ATP6, MT-CO1, MT-CO2, MT-CO3, MT-CYB, MT-ND1, MT-ND2, MT-ND4, MT-ND4L, MT-ND5, MT-ND6, MTATP6P1, MTCO1P12, MTND2P28, MTND4P12, MTRNR2L1, MTRNR2L10, MTRNR2L11, MTRNR2L12, MTRNR2L8, MUC16, MYO1B, MYO6,
NBPF12, NBPF13P, NBR1, NCOA2, NCOA3, NEDD4L, NFIB, NHSL2, NIBAN1, NPNT, NUDT4, ORC4, PAWR, PBX1, PCDH9, PCLO, PCMTD1, PCMTD2, PDZD2, PHC3, PHF20, PHLDB2, PIP, PLBD2, PLCH1,
PLEKHF2, PLXNC1, PPFIBP2, PPT1, PRKAB2, PYGL, RAB27B, RALGAPA1, RBL2, REEP5, RFX5, RNF152, RNF213, RNF43, RP11-111F16.2, RP11-124L9.2, RP11-153M7.3, RP11-574K11.31, RPAP2, RPL13A, RPS19, SIDT1, SLC12A2, SLC20A2, SLC2A10,
SLC38A1, SLC4A8, SLC9A4, SMAD1, SOD2, SORL1, SPDYE16, SPTLC2, SRARP, STS, SYTL2, TAB3, TACC1, TBC1D8B, TC2N, TCAF2, TCEAL1, TCEAL3, TCEAL4, THTPA, TM4SF1, TM4SF18, TMEM135, TMEM150C, TMTC3,
TNRC6B, TNS3, TP53INP1, TRERF1, TRIM56, TSC22D3, TXNIP, TXNRD1, UBE2H, UBR4, USF3, UTRN, VPS13B, VPS13D, VSIG10, WASHC2A, WASHC5, WSB1, YPEL2, ZDHHC16, ZDHHC7, ZNF250, ZNF652, ZNF704, ZNF80

Down-regulated or lower (250):
H2AC8, C1QTNF6, MCM5, H2AC17, WWC1, SEPTIN3, RAB37, CBFA2T3, SIGMAR1, MAPKAPK2, PGR, RECQL4, ZDHHC22, PRIMA1, H2BC4, H2BC9, H2BC17, NDUFAF2, NKAIN1, TICRR, PKMYT1, CCNE2, H2AC13, HMGB2, MRPL12,
LMNB2, NCAPD3, AURKB, H3C15, IER3, BRCA1, NAA38, PNMA1, STMN3, TCOF1, HSPD1, CDT1, CDC45, H4C2, SLC3A2, FKBP5, SUB1, POLR1G, CISH, ASF1B, H2AC12, TUBG1, MARCKSL1, RARA, FAM222A,
ETNK2, FAM111B, CCDC85B, CAP2, TPD52L1, ALYREF, WNT4, THSD4, PKM, H2BC10, IL17RB, H2AC6, WDR76, MCM10, DHCR7, H4C5, TRIP13, POLD2, SELENON, H2BC12, FLNB, CHTF18, CDK1, ITPK1, EIF4A1,
KIF12, ABAT, MCM7, SUSD3, RNF223, MCM2, H2BC5, KIFC1, H4C14, PGLYRP2, NCS1, EXO1, NXPH3, PTGES, CDCA5, RRM2, CELSR2, SDK2, EIF1AX, FOXM1, FCMR, RFC4, TOMM40, IDI1, CLSPN,
H2BC15, JUN, H1-3, TFF1, H2AC16, H3C2, PPIF, NFIC, E2F1, TUBB, PAQR4, HS6ST1, ITGB5, RAD54L, ZNF367, HSPB8, H2AX, INCENP, IGFBP4, STC2, RANBP1, IPO4, SLC2A1, PFKP, BRI3BP,
H2AC20, SERPINA3, DOHH, TMEM229B, NHERF1, PNP, DSCC1, EGLN2, TMPO, H2BC13, XRCC3, FEN1, PEG10, MRPL4, C21orf58, PRR13P5, HAUS7, ZNF703, PTGES3, PNMA5, ELOVL2, OSGIN1, MCM3, SERF2, TIAM1,
TYMS, FOXK2, CXXC5, RP1-34B20.21, HMGCS1, MASTL, MAPT, LY6E, STC1, CCND1, H3C10, FKBP4, E2F2, STARD10, H2AC19, TRAP1, MYC, H4C11, PARD6B, MYBL2, NPY1R, PUS1, SLC25A1, ATAD3A, KRT13,
H3C7, PITX1, HSPA8, CHAF1A, TCF3, SNRPD3, H3C14, H1-2, NECTIN1, ADRM1, PA2G4, TSPAN4, NUDC, KRT8, SRSF2, SULF2, LIG1, STUB1, KRT18, NAIF1, WDR62, H1-4, MDC1, H4C3, H2BC7,
PGP, DNAJC9, NBL1, MYBL1, DHFR, PHLDA2, E2F8, DEK, EBP, ENDOD1, TUBB4B, PLOD2, CACNG4, H2BC8, KCNK6, PCNA, RET, UHRF1, RBM24, FABP5, TIMELESS, TMEM64, KRT19, H2BC26, G6PD,
JUND, GPX4, IL20, H2BC21, A4GALT, DTL, CELSR1, ATAD2, HR, HNRNPAB, LMNB1, POLD1, LDHA, TCF19, OLFM1, H1-5, SLC7A5, TUFM, RPL27A, CXCL14, SOCS3, HNRNPU, TRIM47, GREB1, MCM6

Gene set: Hcc1428 Lted Post Ligand GSE154058 3
Study: GSE154058
